Organism: Homo sapiens
Source: Harmonizome dataset NIBR DRUG-seq U2OS MoA Box Gene Expression Profiles
Set type: drug perturbation
Association: gene-drug perturbation associations by differential expression of gene following drug perturbation
Measurement: gene expression by RNA-seq

Increased expression (25):
- RPS16 (ribosomal protein S16)
- RPL37A (ribosomal protein L37a)
- UBA52 (ubiquitin A-52 residue ribosomal protein fusion product 1)
- CRYAB (crystallin alpha B)
- RPS29 (ribosomal protein S29)
- FAU (FAU ubiquitin like and ribosomal protein S30 fusion)
- RPS15 (ribosomal protein S15)
- RPS21 (ribosomal protein S21)
- UQCRQ (ubiquinol-cytochrome c reductase complex III subunit VII)
- COX6B1 (cytochrome c oxidase subunit 6B1)
- C19orf33 (chromosome 19 open reading frame 33)
- RPL38 (ribosomal protein L38)
- NAA38 (N-alpha-acetyltransferase 38, NatC auxiliary subunit)
- POLR2L (RNA polymerase II, I and III subunit L)
- UQCR11 (ubiquinol-cytochrome c reductase, complex III subunit XI)
- RPS11 (ribosomal protein S11)
- NDUFA9 (NADH:ubiquinone oxidoreductase subunit A9)
- SSR4 (signal sequence receptor subunit 4)
- RPL28 (ribosomal protein L28)
- PSMC5 (proteasome 26S subunit, ATPase 5)
- ATP6V0B (ATPase H+ transporting V0 subunit b)
- TMSB10 (thymosin beta 10)
- GLB1L2 (galactosidase beta 1 like 2)
- PHPT1 (phosphohistidine phosphatase 1)
- COX8A (cytochrome c oxidase subunit 8A)

Gene list: AB-90-NH82_10uM
Dose=10uM, Small Conductance SK(Ca) 2.3 (SK3, SKCa3, hKCa3) Channel Activators;Intermediate Conductance K(Ca) 3.1 (IKCa1;Gardos channel, SK41, IK1) Channel Activators;Small Conductance SK(Ca) 2.1 (SK1, SKCa1) Channel Activators;Small Conductance SK(Ca) 2.2 (SK2, SKCa2) Channel Activators targeting KCNN1, KCNN2, KCNN3 (Novartis, 11637204)
Link: https://pubchem.ncbi.nlm.nih.gov/compound/11637204
